AA-33-DN24_10uM
Homo sapiens, Harmonizome dataset NIBR DRUG-seq U2OS MoA Box Gene Expression Profiles

Dose=10uM, Olprinone (Novartis, 4593)

Link: https://pubchem.ncbi.nlm.nih.gov/compound/4593
Set type: drug perturbation
Association: gene-drug perturbation associations by differential expression of gene following drug perturbation
Measurement: gene expression by RNA-seq

Increased expression (2):
BLVRB, ROMO1

Decreased expression (6):
TMEM14C, C1orf159, RAN, NRIP3, CDK6, PDIA6
